# AD-43-EQ11_0.01uM

Organism: Homo sapiens
Source: Harmonizome dataset NIBR DRUG-seq U2OS MoA Box Gene Expression Profiles
Set type: drug perturbation
Association: gene-drug perturbation associations by differential expression of gene following drug perturbation
Measurement: gene expression by RNA-seq

Dose=0.01uM, 5-[(dimethylamino)methyl]-2-[(1S)-1-(4-ethoxy-5-fluoropyridin-2-yl)ethyl]-7-[[2-(methylamino)imidazol-1-yl]methyl]-3,4-dihydroisoquinolin-1-one (Novartis, 156069299)

Decreased expression (4):
- RPL32 (ribosomal protein L32)
- BAZ2A (bromodomain adjacent to zinc finger domain 2A)
- COMMD7 (COMM domain containing 7)
- NIN (ninein)

Link: https://pubchem.ncbi.nlm.nih.gov/compound/156069299
